Organism: Mus musculus
Source: Enrichr library RNAseq Automatic GEO Signatures Mouse
Set type: genes differentially expressed between conditions of a GEO RNA-seq study

Up-regulated or higher (250):
Ndufb9, Endog, Suclg1, BC100530, Gas7, Sft2d2, Itgb7, Sprr2a1, Msi2, Ckmt1, Slc7a5, Lpl, Babam2, Fbxw4, Mtres1, Atp6v0d1, Naxd, Gars1, Mthfd2, Sptlc3, Chac1, Tysnd1, Asprv1, Hk1, Yars1,
Il1rn, Fntb, Gm94, Tgm3, Htatip2, Urah, Mdfic, Hadh, Krt6b, Ly6a2, Psat1, Yif1b, Tspan6, Smim14, Snx8, Sars1, Klrg2, Il33, Rab38, Pdk1, Csta1, Ugp2, Micu2, Psph, Pycr1,
Hopx, Dhrs7, Duoxa1, Fam162a, Aqp3, Grn, Fuom, Txndc12, Serpinb6c, Cwh43, Tom1, Slc35f6, Ly6c1, Sprr2a3, Pck2, Ndrg1, Nup54, Prdx5, Mgst1, Rnh1, Emp2, Slc1a5, Trappc6a, Grhl1, Stfa3,
Sil1, Skic8, Hagh, Dapl1, Impa2, Mettl5, Rab3d, Ech1, Sprr2h, Mafb, ADSS, Smim13, Mrpl4, Ly6a, Gjb2, Phf10, Ubxn1, Ly6d, Ptgr3, Cth, Aqp5, Vsig8, Igfbp2, Ndufa13, Teddm3,
Myh14, Ano10, Lonp1, Krt16, Rpl17-ps8, Rnaset2b, Dbi, Etfa, Anxa8, Lgals7, Crls1, Aimp1, Fkbp5, Cds1, Asns, Rars1, Pfkp, Emc2, Fam25a, Psmc2, Tom1l2, Mta3, Trim29, Acat1, Mnd1,
Rcn1, Mrps34, Otulinl, Socs2, Ivl, Macrod1, Gpt2, Ift43, Grb10, Orm1, Pdzk1ip1, Stard5, Vamp4, Adi1, Ascc1, Vat1, Fhl1, Acaa2, Tmed3, Rab27b, Ghitm, N4bp2l1, Serpinb1a, Fabp5, Dpm1,
Sprr2a2, Mxd4, Gsta1, Ddrgk1, Dnaja3, Smarcd2, Trim35, Bcat2, Carnmt1, Sqor, Pgk1, Tmem45a, Pgls, Echs1, Gm6166, Atraid, Cpne2, Gipc2, Coa8, Sult2b1, Leprotl1, Spink5, Dld, Cdkn2a, Gipc1,
Timp3, Tmprss4, Adtrp, Tmem40, Ctsc, Spry1, Shmt2, Mfsd6, Capns2, Clic3, Them5, Krt78, Ndfip1, Mien1, Oxct1, Iah1, Ugt1a6b, Atp6v1b2, Cysrt1, Tspo, Phyhd1, Gsta4, Atp6v1g1, Desi2, Tars1,
Fabp4, Map1lc3a, Hebp2, Sytl1, Myo1c, Krtcap2, Ssu72, Papss1, Rin2, Foxq1, Aldoa, Endou, Smagp, Eef2k, Atp6v1d, Tnfrsf1a, Bpifc, Chit1, Nenf, Clic4, Plin3, Steap3, Fez1, Hexa, Atf5,
Wars1, Gstz1, Naxe, Aig1, Ank, Hax1, Grhpr, Syt13, Mall, Nsmce1, Napg, Rapgefl1, Vsnl1, Rab25, Itpk1, Lypd5, Cradd, Etfb, Rab11a, Vsig10l, Eif4ebp1, Cebpa, Aldh3b2, Ctsh, Dsg1a

Down-regulated or lower (250):
Rgs16, Polr2a, Nktr, Kmt2a, Akap12, Ccp110, Socs3, Herc1, Tcirg1, Mid1, Nup205, Lama3, Zfp57, Mest, Ccn1, Pdcd11, Flrt2, Akap13, Slc4a3, Polr3a, Hbegf, Ercc6, Tln1, Mtf2, Parvb,
Slc16a2, Col12a1, Dusp5, Ccbe1, Fermt2, Mdm2, Kif20b, Dgcr8, Flnb, Itga3, Snn, Srsf11, Asap2, Tmem184c, Nav1, Ptprn, Fasn, Sf3b3, Moxd1, Sptan1, Gpc2, E2f1, S100a7a, Zfpm2, Son,
Ccnb1ip1, Zfp326, Nup214, Csrnp1, Tnfaip2, Ptpre, Cep250, Upp1, Matcap1, Gramd4, Creb3l2, Il18rap, Mmd, Dcbld2, Ccdc88a, Epha2, Map3k14, Nufip2, Alms1, Nav2, Ddah2, Ctxn1, Iqgap3, Apbb2, Ints2,
Polm, Cd200, Has2, Srek1, Crmp1, Dbn1, Pwwp3a, Hspg2, Dynap, Cxcl3, Rbm25, Ikbke, Traf4, Slf2, Ly75, Wdhd1, Mki67, Synpo, Ctnnd1, Ets1, Ttll4, Ctnnal1, Cep170, Cdh2, Plekhg2,
Plau, H2-Q4, Tnfaip3, Emp3, Sptbn1, Ror1, Dmwd, Slc7a8, Zfp7, Cep152, Smad7, Card10, Mical2, Cgn, Mdn1, Dhx9, Pidd1, Dll1, Ppp1r10, Nrp2, Trim6, Specc1, Lamb3, Clcn6, Flnc,
Rnf213, Prrc2c, Phldb2, Rnf145, Pfas, Ankk1, Chn2, Trrap, Mcpt8, Dclk1, Plekha7, Fermt1, Map3k12, Lin28b, Vcan, Thbs1, Lif, Jade2, Neto2, Itpkb, Carmil1, Cxcl1, C3, Plekho1, Spred3,
Serpinb2, Amotl2, Aspm, Dennd5a, Ccnl1, Dock7, Setd1a, Atad5, Atad2, Edn1, Fn1, Urb1, Hivep3, Arid4b, Sacs, Zfp280c, Gdf11, Gpsm1, Itga2, Bub1, Trp53bp1, Efnb2, Lamc1, Adamts7, Ccn2,
Kcnk10, Emc1, Agpat1, Plec, Lrrc8b, Rev1, Lrrc8c, Foxm1, Inhba, Heatr6, Clcf1, Fbln2, D630045J12Rik, Prss22, Troap, Zfhx2, Ampd2, Jmjd1c, Pole, Rbm26, Trak2, Bptf, Polq, Akap8, Vegfc,
Dnaaf9, Prnd, Ylpm1, Abcc1, Plaur, Plcxd2, Plscr1, Flna, Ythdc1, Taf1d, Spop, Srrm2, Dennd2b, Enc1, Tjap1, Pmaip1, Lamb1, Nup153, Ankrd26, Mprip, Ankrd16, Sec24d, Ptgs2, Il23a, Tmem72,
Csf3, Brca1, Afdn, Birc6, Polk, Chd8, Cep55, Dusp10, Sema3c, Il1a, Slc29a4, Cpa4, Plod2, Far1, Fnbp4, Tns3, Fam13b, Zfta, Hnrnph1, Spag5, Rbbp6, Ccnyl1, Ccnl2, U2surp, Erc2

Gene list: Musashi-2 Targets Governing Migration GSE71333 1
Study: GSE71333
